Organism: Homo sapiens
Source: Enrichr library LINCS L1000 Chem Pert Consensus Sigs
Set type: genes differentially expressed after treatment with a drug or compound
Resource: https://maayanlab.cloud/sigcom-lincs/#/Download

Up-regulated or higher (246):
A2M, ABAT, ABCA5, ADD3, ADH5, AKAP12, AKR1C1, AKR1C2, AKR1C3, ALCAM, ALDH1A3, ALDH3A2, ANXA3, APEX1, ARL3, ARMCX1, ARMCX2, ASCL1, ASRGL1, ASXL2, ATP7A, BASP1, BBOX1, BICC1, BTG3,
C1QL1, CA2, CALD1, CBX1, CCN2, CCNB2, CD79A, CDC25B, CDCA4, CDK2AP1, CDK6, CELSR1, CETN2, CHGB, CIT, CKS1B, CLIC4, COG7, COL21A1, COL4A3, CP, CRABP1, CREB1, CREB3L2, CRIP2,
CRMP1, CTNNA1, CYBRD1, CYP4B1, DAB2, DDX42, DIPK1A, DKK1, DLC1, DNAJA1, DOCK1, DUSP1, DUSP2, DZIP3, EHBP1, EIF3A, FAM171A1, FANCL, FARP1, FERMT2, FGF13, FHL1, FN1, FN3KRP, FNDC3B,
FOLR1, FOXC1, FZD7, GABRP, GALC, GINS2, GLS, GNAS, GPNMB, GPR137B, GRWD1, GSN, GUCY1A1, HES1, HEY1, HEY2, HMGN2, ID1, ID3, IDH2, IFIT1, IGFBP5, IGLL1, IGSF3, IMP3,
ITPRID2, JAK1, JCHAIN, KAZN, KCNK3, KCTD14, KIF20A, KIF5B, KLHL21, KPNA2, KRT7, LAMA4, LAPTM4B, LDOC1, LGR4, LOXL2, LPAR1, LRP2, LTF, MAGED1, MAMLD1, MAP1B, MAP7, MARCKSL1, MATN2,
MCM2, MDK, MEIS1, MEIS2, MET, MID1, MME, MMP1, MNAT1, MSH2, MSMB, MTHFD1, MUC16, MYOF, NACC2, NASP, NBEA, NEBL, NES, NFIB, NID2, NNAT, NPY, NR2F1, NR4A2,
NRCAM, NXN, OAT, OXA1L, OXTR, PABPC4, PAMR1, PBX3, PCDH9, PCLAF, PCLO, PCNA, PCP4, PCYOX1, PDE4B, PDP1, PDZD2, PEG10, PER3, PFKFB3, PFN2, PHACTR2, PIP4K2B, PLAT, PLK2,
PLXND1, PON2, POSTN, POU2AF1, PPP1R13B, PRL, PRODH, PSD3, PSMB5, PTN, PTPRK, PUDP, PUF60, RAB40B, RAP2A, RBP1, RDX, REEP1, RFTN1, RGS1, RGS4, RHOBTB3, RPS6KA1, SCGB1D2, SCGB2A1,
SEC14L1, SIX1, SLC15A2, SLC26A2, SLC47A1, SLC4A4, SLF2, SMARCA1, SMARCA2, SNX5, SNX7, SOX11, SOX9, SPARC, SPOCK1, SPTSSA, SRSF7, STARD7, TACC2, TCF7L2, TFPI2, TFRC, TGFBI, TIMM17B, TLE4,
TMEM230, TMEM243, TMEM47, TNFSF10, TNIK, TNS3, TPM2, TPPP3, TRIP6, TRMT5, TUBA1A, TUBB4B, USP13, VTCN1, WWTR1, ZBTB20, ZBTB38, ZDHHC6, ZFHX4, ZFP36L1, ZNF331

Down-regulated or lower (242):
ACKR1, ACKR3, ADA, ADIRF, AKR1B10, ALAS2, ALB, ALG8, AMMECR1, ANXA9, APOB, AQP1, AREG, ARFIP2, ARG1, ASNS, ATF3, ATP11B, ATP6V1D, BCHE, BCL2L1, BIRC3, BPGM, C1R, C2CD2,
C7, CA12, CASP1, CASP2, CASP4, CASP8, CAV1, CBS, CCL20, CCR1, CD1E, CD209, CD3E, CD55, CD9, CDC42SE1, CDCP1, CEACAM6, CEPT1, CES1, CFD, CFTR, CHIC2, CLCN3, CLEC2B,
CLGN, CLU, COG2, COL14A1, COL6A2, COMP, COPS7A, COQ8A, COXFA4L2, CRCT1, CRISPLD2, CRP, CRY1, CRYBG1, CSRP1, CST3, CSTA, CX3CR1, CXCL2, CXCL3, CXCL5, CXCL6, CXCL8, DDIT3, DDIT4,
DEFB4A, DHCR24, DHRS2, EEF1AKMT3, EMP1, ENO2, ESR1, F13A1, FBXO11, FCER1G, FECH, FGFBP1, FGR, FILIP1L, FMOD, FOSL2, FOXO1, FRY, G0S2, GAB2, GAS6, GAS7, GATA3, GATA6, GFPT2,
GOLT1B, GPR183, GPX2, HAL, HERC5, HLA-DRB1, HMG20B, HMOX1, HOPX, HP, ICAM1, IGFBP2, IKZF1, IL10RA, IL1RN, IL32, ITGAM, ITK, JUND, KCTD12, KDSR, KLF4, KLK13, KLRK1, KRT1,
KRT14, KRT6A, LCN2, LCP1, LEFTY1, LGALS4, LPAR6, LSM5, MAFB, MAGEA1, MAL, MAP1LC3B, MAP3K8, MAPKAPK5, MCTP1, MDFIC, ME3, MFHAS1, MICAL2, MID1IP1, MINDY1, MKNK1, MMP19, MMP7, MT1M,
NAT1, NDRG1, NDUFA3, NELL2, NFKBIA, NOD2, NR2C1, NUPR1, PCSK6, PDZK1IP1, PI3, PIEZO1, PLAC8, PLBD1, PLS3, PLTP, POMZP3, PRAME, PRDX2, PRDX6, PRSS3, PSTPIP2, PTX3, R3HDM4, RAB11FIP1,
RAB6A, RASGRP1, RCBTB2, RELB, RHCG, RIOK3, RND3, RNF187, RPL36, RRS1, S100A10, S100A11, S100A12, S100A8, S100A9, SDC4, SEC61G, SELENOP, SERPINA1, SERPINB1, SERPINB2, SERPINB4, SERPINB8, SESN1, SFTPB,
SIAH2, SLC30A1, SLC39A8, SLC7A1, SLC7A11, SLC7A8, SLCO3A1, SMIM7, SORD, SPINK1, SPRR1B, SPRR2B, TES, TFF1, TFF3, TGFBR3, TKTL1, TMEM176B, TMEM45A, TNFAIP3, TNFAIP6, TNFRSF1B, TPD52, TRIM16, TSC22D3,
TSPAN31, TSPAN4, TSPAN7, TUFT1, TXNIP, UGCG, UPP1, USP7, VCAM1, VNN1, VPS28, VWF, XK, XPOT, ZCCHC8, ZNF586, ZW10

Gene list: KU-14R
